# Crotamiton-750 mg/kg in Corn Oil-Rat-Liver-3d

Organism: Rattus norvegicus
Source: Enrichr library DrugMatrix
Set type: genes differentially expressed in rat or human cells and tissues after a compound
Resource: https://ntp.niehs.nih.gov/drugmatrix/

Up-regulated or higher (258):
A2m, Abhd2, Acox1, Acox2, Adh1c, Adora3, Adra1b, Agt, Akap4, Akr1c14, Akr1d1, Akr7a3, Amacr, Aox1, Apoa5, Apoo, Arg1, Arhgef7, Armc10, As3mt, Asic3, Tat, Atg101, Atp1b1, Atp5f1a,
Atp5pb, Atp6ap2, Atp6v1c1, Atp6v1f, Banf1, Bckdhb, Bola1, C13h1orf115, C1qb, C1qc, C1s, C2, C3, C4bpa, C9, Camk1, Canx, Ccl22, Cd302, Cdc50a, Cfi, Chst10, Cisd1, Clu, Cops2,
Cox7b, Cp, Cpb2, Cpt1a, Cpt2, Ctbp1, Ctsl, Cxcl1, Cxcl9, Cyp1a2, Cyp2c6, Ddx21, Depp1, Dhtkd1, Dnajb9, Dnajc3, Dpys, Eci3, Eef2, Lbp, Eif5, Emc3, Enc1, Fam89b, Fbxw5,
Fgb, Fmo3, Fmo5, Fndc3b, G3bp2, G6pd, Gabarap, Gck, Gk, Glmp, Glod4, Glod5, Glul, Grn, Gstm1, Gstp1, Gys2, Hadhb, Havcr1, Hdip1, Herpud1, Hmg20b, Hmgb1, Hmox1, Hp,
Hrg, Hspa5, Hspb6, Icam1, Ifit1, Ifit3, Ifrd1, Il18, Inpp5b, Irf7, Irf9, Itih3, Itih4, Ivns1abp, Kcna2, Kctd6, Kdelr2, Klf9, Pnp, Lamp2, Lcat, Lcn2, Lgals3bp, Litaf, LOC100910973,
Lurap1l, Lyve1, Lyz2, Maf1, Manf, Mapk14, Mat1a, Med11, Mfsd2a, Mgat3, Mlycd, Mtx2, Myd88, Nae1, Ndfip1, Net1, Nherf1, Nlgn2, Nme1, Nme2, Notch2, Npm1, Nrbp2, Nudt21, Nudt4,
Nupr1, Oas1k, Oasl, Orm1, Osbpl9, P4hb, Pabir1, Pccb, Pck1, Pdcd6ip, Pdia4, Pdk4, Pecr, Pgap6, Pigr, Plac8, Plekhb1, Plg, Plpp3, Pmpca, Pnpla2, Pon1, Pon2, Popdc2, Ppp1ca,
Prkar2a, Psma6, Psmc1, Ptgr1, Pxmp4, Pyroxd2, Rab17, Rab29, Rab5if, Rbis, Rbm8a, Rbp1, Retreg1, RGD1564906, RGD1565889, Rida, Rpsa, Rras2, Rsad2, Sarnp, Sdcbp, Sdf2l1, Sec23b, Selenof, Selenop,
Serp1, Serpina10, Serpina11, Serpina3c, Serpina3m, Serpina3n, Serping1, Sert1, Sf3b3, Slc25a20, Slc27a2, Slc35b3, Slc38a2, Slc3a2, Smad5, Smim14, Smpd1, Sod2, Sorbs1, Spp2, Srd5a1, Srsf11, Stap2, Stat1, Stat2,
Stat3, Sult1a1, Dst, Tacr1, Tfrc, Tgoln2, Timm10, Tm4sf4, Tmed2, Tmed7, Tmed9, Tmem135, Tmem14c, Tmem150a, Tmem176a, Tor1aip1, Tram1, Txn1, Txnip, Tyrobp, Ube2b, Ube2g2, Ube2l6, Ugt2b15, Use1,
Uso1, Usp14, Usp18, Usp7, Vmp1, Zc3h15-ps3, Zfp354a, Zfx

Down-regulated or lower (342):
Abcb11, Abcb6, Abcc6, Acaa2, Acadl, Acadm, Acads, Acly, Acsl1, Acsl3, Acsl4, Acss2, Acta2, Acy1, Adi1, Agxt2, Ahcy, Aifm1, Akr1a1, Alad, Aldh3a2, Anapc11, Anapc5, Ang, Apcs,
Apoa1, Apoa2, Apoc1, Apoe, Arf5, Arhgef19, Atf3, Atp5f1c, Atp5f1d, Atp5mc1, Atp5mc2, Atp5mc3, Atp5po, Avpr1a, Azgp1, Baat, Bkgd, Btf3, Btg2, Ca3, Ca5a, Calm2, Carhsp1, Ccdc80, Cd74,
Cdh1, Cdip1, Cdk1, Cdo1, Cela1, Cept1, Ces1e, Cib1, Cideb, Cmbl, Comt, Cope, Cops9, Copz1, Cox5a, Cpn1, Cpq, Crat, Crb3, Csad, Csrp1, Ctdsp1, Cth, Cxcl12, Cyb5a,
Cyp2a2, Cyp2c11, Cyp2c22, Cyp2e1, Cyp2f4, Cyp3a18, Cyp4f6, Cyp51, Dab2ip, Dctpp1, Ddc, Dgat2, Dhrs3, Ebp, Ebpl, Echdc1, Eef1b2, Ehhadh, Ei24, Enpp3, Ephx1, Ephx2, Erlin1, Ethe1, F5,
Fabp1, Fabp7, Fads1, Fads2, Fahd1, Fahd2a, Fasn, Fbp1, Fcgrt, Fgfr2, Fmo1, Fos, G0s2, G6pc1, Gadd45gip1, Gamt, Gbe1, Gc, Gchfr, Gckr, Gclc, Gclm, Gjb1, Gnmt, Gnpnat1,
Golga7, Grhpr, Gspt1, Gsta2, Gsta3, Gucy1b2, Hacd2, Hadh, Hal, Hao2, Hmga2, Hmgcs1, Hmgn1, Hnrnpm, Hprt1, Hsd17b2, Hsd17b6, HSD3B, Hspe1, Ibsp, Id3, Idi1, Ier2, Immt, Isca2,
Jpt2, Kank1, Khk, Kynu, Lamtor1, Lamtor2, Lamtor4, Ldha, Lgals8, Lhpp, Lipc, LOC100125365, LOC120101643, LOC302085, LOC685548, Lsr, Macrod1, Maob, Mcee, Mdh2, Mgat1, Mgmt, Mgst1, Micos10, Mif,
Mpst, Mrpl15, Mrpl16, Mrpl28, Mrpl30, Mrpl41, Mrps24, Mrps25, Mrps35, Mrps7, Msmo1, Msrb1, Mst1, Mtarc1, Mtarc2, Mtch2, Mvd, Mvk, Ndufa5, Ndufb10, Ndufb11, Ndufb5, Ndufs7, Ndufv2, Nedd8,
Nfe2l2, Nipsnap1, Nipsnap3a, Nme3, Nr0b2, Nr1h3, Nr1h4, Nrep, Nsdhl, Nsmaf, Nt5e, Ntmt1, Nudt16l1, Oaf, Osgin1, Otc, Oxa1l, Pah, Papss2, Pdlim1, Pebp1, Pemt, Pgam1, Pgk1, Phlda3,
Pitpnb, Pkig, Pklr, Plaat3, Plbd2, Plk2, Pmvk, Ppa1, Ppdpf, Ppp1r3c, Prdx1, Prdx4, Prkd3, Prlr, Proc, Prodh2, Psma1, Psma4, Psmb3, Psmc2, Psmd2, Psme1, Psmg1, Pts, Pxmp2,
Rack1, Rarres2, Rcbtb2, Rdh11, Reln, Retsat, RGD1561181, RGD1565157, Rmnd5a, Rnase4, Rnaset2, Rnls, Rpl10, Rpl12, Rpl23, Rpl29, Rpl32, Rpl6, Rps10, Rps11, Rps15, Rps17, Rps19, Rps20, Rps3a,
Rps6, Rps8, Samm50, Sat2, Sccpdh, Sdf4, Sdhb, Sec11a, Selenbp1, Serf2, Serpind1, Sft2d2, Sgta, Shfl, Shmt2, Sigmar1, Slc10a1, Slc22a1, Slc22a18, Slc22a7, Slc25a3, Slc40a1, Slc66a2, Slc6a13, Snrnp25,
Sod1, Sparc, Ssna1, Ssr2, St3gal6, Stac3, Stbd1, Steap3, Stmn1, Stmp1, SULT1C1, Sult1e1, Sult2a1, Swi5, Tbca, Tent2, Tfam, Thnsl2, Tmem205, Tmem256, Tmem53, Tmem97, Tpcn1, Tpt1, Trappc1,
Tsc22d1, Tst, Tuba1b, Tubb4b, Ubl4a, Ubqln1, Ugdh, Unc5a, Upb1, Uqcc2, Urah, Urod, Vkorc1, Vps29, Vtn, Wfdc2, Zfp36l1
